Set: BRD-K06543683_-666_MCF7_6.0_h_10.0_um
Species: Homo sapiens
Database: Harmonizome dataset LINCS L1000 CMAP Signatures of Differentially Expressed Genes for Small Molecules
Set type: small molecule perturbation
Association: gene-small molecule associations by differential expression of gene following small molecule perturbation
Measurement: gene expression by L1000 assay

Increased expression (56):
MEIS2, GJA1, CLEC2B, GNG11, COL3A1, TMEM158, UGT2B17, ANXA1, PEG3, DPP4, STEAP1, DPYSL3, PRKAR2B, MLF1, DOK5, COL1A2, PXMP2, 1060P11.3, IFITM3, PSPH, PECAM1, CAST, PNMA2, SEMA3A, SH3BGR,
SEL1L3, MX1, RARRES2, SMYD3, IFITM1, CCN2, HEBP1, FLOT1, MSN, SEPTIN10, CFB, COL5A2, RGS5, RGCC, CAV1, COL6A3, RBP1, ISG15, GBP1, AIDA, AEBP1, GLO1, ARL4C, SCG2, CALD1,
LOXL2, AP3S1, NELL2, TMSB15A, FGG, ATF3

Decreased expression (137):
- SLC30A1 (solute carrier family 30 member 1)
- TM2D3 (TM2 domain containing 3)
- CHIC2 (cysteine rich hydrophobic domain 2)
- PARP2 (poly(ADP-ribose) polymerase 2)
- GEM (GTP binding protein overexpressed in skeletal muscle)
- CDC25A (cell division cycle 25A)
- KRT17 (keratin 17)
- SLC19A2 (solute carrier family 19 member 2)
- SAP30 (Sin3A associated protein 30)
- ELF1 (E74 like ETS transcription factor 1)
- SMAD7 (SMAD family member 7)
- KYNU (kynureninase)
- H2AX (H2A.X variant histone)
- CCNA2 (cyclin A2)
- SMG8 (SMG8 nonsense mediated mRNA decay factor)
- NR2F2 (nuclear receptor subfamily 2 group F member 2)
- FRAT2 (FRAT regulator of Wnt signaling pathway 2)
- XBP1 (X-box binding protein 1)
- NPY1R (neuropeptide Y receptor Y1)
- PPFIBP2 (PPFIB scaffold protein 2)
- PRKCD (protein kinase C delta)
- C2CD2 (C2 calcium dependent domain containing 2)
- CEP76 (centrosomal protein 76)
- TSC22D2 (TSC22 domain family member 2)
- DDX28 (DEAD-box helicase 28)
- TRAF4 (TNF receptor associated factor 4)
- ABCF3 (ATP binding cassette subfamily F member 3)
- SERPINB5 (serpin family B member 5)
- SOX4 (SRY-box transcription factor 4)
- ZFP36L2 (ZFP36 like 2 zinc finger CCCH-type)
- RAD9A (RAD9 checkpoint clamp component A)
- TBP (TATA-box binding protein)
- BTG1 (BTG anti-proliferation factor 1)
- ISG20L2 (interferon stimulated exonuclease gene 20 like 2)
- UBE2S (ubiquitin conjugating enzyme E2 S)
- TFF1 (trefoil factor 1)
- TOB1 (transducer of ERBB2, 1)
- S100P (S100 calcium binding protein P)
- NET1 (neuroepithelial cell transforming 1)
- CRK (CRK proto-oncogene, adaptor protein)
- GATA3 (GATA binding protein 3)
- MED17 (mediator complex subunit 17)
- PLK4 (polo like kinase 4)
- DNAJB1 (DnaJ heat shock protein family (Hsp40) member B1)
- BAMBI (BMP and activin membrane bound inhibitor)
- THUMPD1 (THUMP domain 1 NAT10 acetyltransferase adaptor)
- TGIF1 (TGFB induced factor homeobox 1)
- SLC20A1 (solute carrier family 20 member 1)
- CCNF (cyclin F)
- PATZ1 (POZ/BTB and AT hook containing zinc finger 1)
- FOXO3 (forkhead box O3)
- CHSY1 (chondroitin sulfate synthase 1)
- KRT6B (keratin 6B)
- PSPC1 (paraspeckle component 1)
- NOP56 (NOP56 ribonucleoprotein)
- TSKU (tsukushi, small leucine rich proteoglycan)
- PTGER4 (prostaglandin E receptor 4)
- TEFM (transcription elongation factor, mitochondrial)
- ACBD3 (acyl-CoA binding domain containing 3)
- MT1X (metallothionein 1X)
- SLC61A1 (solute carrier family 61 member 1)
- MRPS30 (mitochondrial ribosomal protein S30)
- TEX10 (testis expressed 10)
- IGF1R (insulin like growth factor 1 receptor)
- TIPARP (TCDD inducible poly(ADP-ribose) polymerase)
- S100A11 (S100 calcium binding protein A11)
- ID1 (inhibitor of DNA binding 1)
- S100A6 (S100 calcium binding protein A6)
- IER3 (immediate early response 3)
- GADD45B (growth arrest and DNA damage inducible beta)
- CDKN1B (cyclin dependent kinase inhibitor 1B)
- CEBPA (CCAAT enhancer binding protein alpha)
- CYP1B1 (cytochrome P450 family 1 subfamily B member 1)
- TBX2 (T-box transcription factor 2)
- HSPA6 (heat shock protein family A (Hsp70) member 6)
- CDC42EP4 (CDC42 effector protein 4)
- MAPKAPK2 (MAPK activated protein kinase 2)
- SUV39H1 (SUV39H1 histone lysine methyltransferase)
- AURKA (aurora kinase A)
- BCL6 (BCL6 transcription repressor)
- RRS1 (regulator of ribosome synthesis 1)
- ID3 (inhibitor of DNA binding 3)
- CRYBG1 (crystallin beta-gamma domain containing 1)
- DKK1 (dickkopf Wnt signaling pathway inhibitor 1)
- INTS5 (integrator complex subunit 5)
- CCL18 (C-C motif chemokine ligand 18)
- HSPA1A (heat shock protein family A (Hsp70) member 1A)
- ZMYM2 (zinc finger MYM-type containing 2)
- TXNL4B (thioredoxin like 4B)
- KANK1 (KN motif and ankyrin repeat domains 1)
- CDCA4 (cell division cycle associated 4)
- PPIF (peptidylprolyl isomerase F)
- IER2 (immediate early response 2)
- DDX39A (DExD-box helicase 39A)
- RPP38 (ribonuclease P/MRP subunit p38)
- FASTKD5 (FASTK mitochondrial RNA regulator 5)
- EED (embryonic ectoderm development)
- HOXC6 (homeobox C6)
- SEMA4C (semaphorin 4C)
- NFKBIA (NFKB inhibitor alpha)
- HEXIM1 (HEXIM P-TEFb complex subunit 1)
- IGFBP4 (insulin like growth factor binding protein 4)
- TOB2 (transducer of ERBB2, 2)
- TCN1 (transcobalamin 1)
- CTSH (cathepsin H)
- CCL19 (C-C motif chemokine ligand 19)
- KRT7 (keratin 7)
- JMJD6 (jumonji domain containing 6, arginine demethylase and lysine hydroxylase)
- WEE1 (WEE1 G2 checkpoint kinase)
- GPRC5A (G protein-coupled receptor class C group 5 member A)
- RNF6 (ring finger protein 6)
- GEMIN4 (gem nuclear organelle associated protein 4)
- POLG2 (DNA polymerase gamma 2, accessory subunit)
- NRIP1 (nuclear receptor interacting protein 1)
- CHERP (calcium homeostasis endoplasmic reticulum protein)
- ATP1B1 (ATPase Na+/K+ transporting subunit beta 1)
- CDC20 (cell division cycle 20)
- CST3 (cystatin C)
- RARRES1 (retinoic acid receptor responder 1)
- KRT14 (keratin 14)
- IMP3 (IMP U3 small nucleolar ribonucleoprotein 3)
- ADO (2-aminoethanethiol dioxygenase)
- DDIT4 (DNA damage inducible transcript 4)
- PPM1D (protein phosphatase, Mg2+/Mn2+ dependent 1D)
- PLK1 (polo like kinase 1)
- FADD (Fas associated via death domain)
- NUP62 (nucleoporin 62)
- PHLDA1 (pleckstrin homology like domain family A member 1)
- TACSTD2 (tumor associated calcium signal transducer 2)
- IER5 (immediate early response 5)
- GRWD1 (glutamate rich WD repeat containing 1)
- KPNA2 (karyopherin subunit alpha 2)
- MYC (MYC proto-oncogene, bHLH transcription factor)
- BAG3 (BAG cochaperone 3)
- NUP98 (nucleoporin 98 and 96 precursor)
- AVPI1 (arginine vasopressin induced 1)
- GABPB1 (GA binding protein transcription factor subunit beta 1)
